Organism: Homo sapiens
Source: Enrichr library Drug Perturbations from GEO
Set type: genes differentially expressed after treatment with a drug or compound
Resource: http://www.ncbi.nlm.nih.gov/geo/

Up-regulated or higher (304):
LRPPRC, NEDD4, DDX43, MORF4, ADNP, CCT4, SEH1L, CALCOCO2, PSMA6, RHOA, LRIF1, BEX4, SUMO3, RAB5IF, PSMD8, PLCB4, MXRA7, RPL8, SPP1, ZNF146, PAK1IP1, RBM7, SNU13, ZNHIT6, UTP6,
TXNDC9, NDUFB1, SCHIP1, SEC61B, PPP4R1, KRT18, RPL13, NOP2, RPS15, UCHL1, UBE2S, NME1, MAEA, MT1E, TAF11, FBXL12, MAFF, S100A2, RPS5, AKAP12, C19orf53, RPL39, ATP6V1H, PLAUR, BMS1,
NOL7, SPINT2, RABGEF1, ATP5MJ, PSMD7, HOXC6, CKS1B, RNMT, RPP40, ADM, CDC37, BUD31, DENR, NELFE, ODC1, MOK, CCN2, RBM4, MAGEB2, UTP18, PSMD2, XAGE1B, CCT7, IER2, COX8A,
SAT1, RPP21, BCAP31, GNL3, PNRC2, CDO1, CDK7, RBM25, CRY1, PLAC8, DKK1, SCAF8, RPS27L, POLR2K, RPS2, RPS27, LOC283683, RPL37, CD9, DSP, MCUR1, BMI1, NEDD8, PARK7, TAF10,
GAGE3, DRC9, MYBL1, DYNLL1, TJP2, RCOR1, TIGAR, CCT8, EZR, CBX3, ORMDL2, SGK1, CDC20, S100A10, CIAO2B, GTF2A2, GPX1, OSTM1, USP11, SMG9, PPP1R11, PSMD14, TBCB, AMOTL2, DAD1,
GAGE8, PROCR, NIP7, RPL27, FHL2, PRR13, RPF1, LDHA, ERCC1, ZFP30, SCRN1, DRG1, FAU, BIRC3, COX6B1, RPL36, NUP107, RPL24, TPD52L2, TUBA3D, FHL1, PSMB3, CCT3, YRDC, PPP2CB,
CHORDC1, UBA52, NME1-NME2, EIF3D, MRPL42, RPL28, ATG101, TUBA3C, DAZL, POMP, FAM8A1, NUAK2, RARS1, PTX3, IMPDH2, RGS2, PLIN3, PLK2, TXNRD1, TSG101, RPLP2, SOHLH2, SERF2, EIF3G, CHCHD2,
DIABLO, ASMTL, PTTG1IP, SINHCAF, UFD1, ATP5MG, H2BC12, RPL36A, JPT1, HSPB1, FTH1P5, ARL14, DDX5, RBMX, EIF3A, C11ORF48, EIF3B, RPL19, TNIP2, RPL29, STOML2, TAF9, GNG5, NXT2, GPRC5A,
DUSP6, ATF4, SNRPD3, EIF1B, BUD23, CSTB, VPS26A, DDX21, DIMT1, LOC100505584, EIF3CL, ZIC1, DKC1, NOC3L, ZMPSTE24, NRIP1, MYL12B, TBPL1, SERINC1, HOXB2, TERF2IP, IER5, BYSL, RRP1B, TUBB2B,
UBA1, SNF8, RRS1, ARF4, ZNF45, ATP5F1E, CCT2, RPL26L1, FOXD1, IER3, SMNDC1, LSR, CCN1, EMC7, H2BC12L, HARS1, TRMT112, CYCS, HINT1, COXFA4, LYSET, SFN, EBAG9, HLA-A, EGR1,
RPL35, EIF4A2, FLNC, CSNK2B, HDAC9, FABP5, NCBP2, IFRD1, COPS5, CAPNS1, RPL4, SNAPC1, HLA-C, LIMA1, FTL, TIMP1, MIF, XIST, XPO1, CDK2AP1, KCMF1, TFPI2, NDUFS5, MOB4, YTHDF2,
LAMB3, PGRMC1, GJA1, COX7A2, EIF1, CDKN1A, CNIH1, SLTM, RHOB, NUP153, VASP, BOLA2, MAGEA5P, PSMB4, ZNF410, MMADHC, DDX27, NCOA4, EIF3I, GTF2B, SNRPG, RAP1B, TMSB4X, RPS14P3, SNRPC,
AMIGO2, MYL12A, MEA1, INTS8

Down-regulated or lower (296):
RIDA, DDIT4, H3P6, RPL7, UAP1, PABPC4, KCTD3, NDFIP1, H2AZ1, TUBB3, RPL13A, GMNN, PBK, CYB5A, ACSL4, TMEM158, RAP1A, ATP5MC3, ADAM9, CHMP3, RNASEH2A, MRPS28, HS3ST3A1, TRMT5, XPOT,
ANP32B, IDH1, EID1, HSD17B4, NAE1, COPB1, COMMD8, MTHFD1, NARS1, HDGF, TUBB, TCEAL9, NT5E, PPP1CC, KIF18B, PSMD1, CD59, SEC11A, C2CD5, RB1, HSPA1A, MIR1244-3, YARS1, CETN3, MRPL19,
KTN1, UBQLN2, FAM216A, EIF3L, MCM6, ATRAID, HMGB1, CYC1, HNRNPH2, CAST, CCNG1, HAT1, EMP1, ENO1, NAA50, GGH, DEK, BUB1B, RLIM, HNRNPA2B1, RTN4, CLIC1, HMGB2, RAN, OAZ1,
TM4SF1, GINS1, ID1, PEPD, RNF11, SCD, PKIA, CKAP2, MT1H, MZT2A, SERPINB6, CAPN2, PEG10, RBBP8, MSMO1, CTNNAL1, DMAC2, MAPKAP1, SUMO4, RAD21, CCNB2, NT5C2, IARS1, JADE2, SHCBP1,
LARP1, LDHB, PGK1, STX8, PABPC3, POLR2H, MATR3, DHFR, MARS1, HDAC1, ATP5ME, AXL, MORF4L2, STC1, PPA1, CCNA2, BEX3, PTPRO, GARS1, SH3BGRL, ITM2B, ASNS, ATP5PB, RPL13AP6, PTP4A2,
FAM3C, RAB32, CYFIP1, MCM3, LYPLA1, DNAAF5, HMGN2, PCNA, NDUFA7, PKM, FDFT1, GTF3A, CTBP1, SDCBP, CRYZ, LIPA, TCEAL4, EI24, ATP5MF, APLP2, NBPF15, MRPL9, TBCA, CTAG1A, SLC25A24,
LRRC47, RPL26, ZWINT, BLOC1S5, SLC25A13, AHNAK2, PDCD10, INPP5A, NACA, SLK, NUCKS1, HIKESHI, HPF1, NDUFA9, PRPS2, NQO1, RPL10A, DBI, HMGA2, EEF1A1, CENPU, GLO1, ATP5PO, GGCT, PSMG1,
CALM1, UGCG, UQCRFS1, APIP, LSM7, VDAC3, SYNCRIP, H4C3, MRPL3, PCLAF, CTCFL, RPS27A, RCN1, ACOT7, DAZAP1, DPY30, CNBP, GNG10, PTMAP5, CBX1, GCSHP5, G0S2, CALM2, HNRNPA1L2, RPS25,
RFC4, TYMS, RPL22, EIF1AX, NPM1, NBPF10, C6orf62, TUBA1C, MTERF3, ERBIN, HPRT1, HSPA1B, LASP1, INSIG1, HSPE1, TUBB4B, VPS52, CSDE1, CAPZA1, PTGES3, BNIP3, UBR7, PLP2, RACGAP1, TUBA1A,
ID3, COX5A, NMI, GLDC, F2R, YWHAQ, MRPL58, SPC25, SEPTIN2, SMURF2, HDAC2, GCA, TCEAL1, GAGE12C, TTK, HSPA8, DDAH1, POPDC3, EMC2, MARCKS, GYG1, DERA, SYPL1, MRPS10, ZNF706,
AARS1, RPL3, ITGA6, CPNE3, HIF1A, MRPL22, TUBB6, PPA2, RPL41, PLBD1, IFT57, UBE2V2, WDR11, NOP53, LSM6, GTF2IP1, MAD2L1, VIM, TMEM123, FOSL1, ISOC1, BAG3, PBX3, PGAM1, DSTN,
LOC100129361, PON2, KPNA2, SNX3, ACADM, CROT, SLC7A5, RECQL, PIR, ASPH, TCEA1, HSPD1, WASF1, ANXA1, IRAK1, TMEM126B, CHPT1, CACYBP, VDAC1, HACD3, PMPCB

Gene set: decitabine DB01262 human GSE29077 sample 2547
Study: GSE29077
